Organism: Homo sapiens
Source: Enrichr library LINCS L1000 Chem Pert
Set type: genes differentially expressed after treatment with a drug or compound
Resource: https://clue.io/

Up-regulated or higher (64):
PLXDC1, CBLL1, ALDOA, PLP1, ASH1L, TJP1, BATF, DSG2, CAPZB, AP1M2, CCDC144A, SLC30A10, RETREG2, GDI2, CR2, PLS1, ATXN7L1, NAXD, APOC4, SLC38A6, SRGN, GPER1, NOTCH1, YJU2, PLXNA1,
GLO1, RNASEH2A, ABCC3, SIKE1, FBP2, RFPL2, ERC2, SLC22A1, PLXNB1, DNAH9, DCUN1D4, ASGR2, SLC3A2, ANGPT2, CRB1, AMPH, PLSCR4, CLEC1B, ACSF2, PLS3, DNAI2, SOD2, ITSN1, ARPC2, DUSP7,
CDC40, BRCA2, CD84, ABCC6, ADH5, AMT, HEBP1, IL6ST, RPL18, UTP25, IGHM, SSTR3, MNAT1, C5

Down-regulated or lower (34):
- TCF3 (transcription factor 3)
- RFC5 (replication factor C subunit 5)
- ZNF821 (zinc finger protein 821)
- COPS7B (COP9 signalosome subunit 7B)
- KPNA3 (karyopherin subunit alpha 3)
- GFAP (glial fibrillary acidic protein)
- PIGF (phosphatidylinositol glycan anchor biosynthesis class F)
- LOX (lysyl oxidase)
- ANK2 (ankyrin 2)
- ZNF83 (zinc finger protein 83)
- ATP2A3 (ATPase sarcoplasmic/endoplasmic reticulum Ca2+ transporting 3)
- IPO7 (importin 7)
- DTNA (dystrobrevin alpha)
- GGCX (gamma-glutamyl carboxylase)
- PPP6R1 (protein phosphatase 6 regulatory subunit 1)
- DDX27 (DEAD-box helicase 27)
- BEX4 (brain expressed X-linked 4)
- AHCYL2 (adenosylhomocysteinase like 2)
- PDPK1 (3-phosphoinositide dependent protein kinase 1)
- KLHL26 (kelch like family member 26)
- CBFA2T2 (CBFA2/RUNX1 partner transcriptional co-repressor 2)
- TOX (thymocyte selection associated high mobility group box)
- KDM3A (lysine demethylase 3A)
- CXCR4 (C-X-C motif chemokine receptor 4)
- ERG28 (ergosterol biosynthesis 28 homolog)
- ITPR1 (inositol 1,4,5-trisphosphate receptor type 1)
- RTN3 (reticulon 3)
- ALOX5AP (arachidonate 5-lipoxygenase activating protein)
- PNLIPRP2 (pancreatic lipase related protein 2 (gene/pseudogene))
- ATAD2 (ATPase family AAA domain containing 2)
- HAVCR1 (hepatitis A virus cellular receptor 1)
- ITIH4 (inter-alpha-trypsin inhibitor heavy chain 4)
- KCTD12 (potassium channel tetramerization domain containing 12)
- TAF6 (TATA-box binding protein associated factor 6)

Gene list: CPC008 HT29 6H-dm-55-3 brd-k81592585-10.0
